# CRCGN015_MCF10A.WT.HP_24H:O24

Organism: Homo sapiens
Source: Harmonizome dataset Carcinogenome Chemical Perturbation Carcinogenicity Signatures
Set type: small molecule perturbation
Association: gene-small molecule perturbation associations by differential expression of gene following small molecule perturbation
Measurement: gene expression by L1000 assay

acetamide 11.67 um perturbation at 24 h in MCF10A.WT.HP (Carcinogenome)

Increased expression (19):
- SPAG4 (sperm associated antigen 4)
- KLHL21 (kelch like family member 21)
- CNRIP1 (cannabinoid receptor interacting protein 1)
- ITGAE (integrin subunit alpha E)
- GPATCH8 (G-patch domain containing 8)
- EIF1B (eukaryotic translation initiation factor 1B)
- PLEKHJ1 (pleckstrin homology domain containing J1)
- ACAA1 (acetyl-CoA acyltransferase 1)
- USP7 (ubiquitin specific peptidase 7)
- HBA1 (hemoglobin subunit alpha 1)
- ANKRD10 (ankyrin repeat domain 10)
- TXNL4B (thioredoxin like 4B)
- NCK1 (NCK adaptor protein 1)
- TMSB15C (thymosin beta 15C)
- TXNDC9 (thioredoxin domain containing 9)
- SH3GL3 (SH3 domain containing GRB2 like 3, endophilin A3)
- CEBPD (CCAAT enhancer binding protein delta)
- RWDD1 (RWD domain containing 1)
- FZD7 (frizzled class receptor 7)

Decreased expression (18):
MSN, HAT1, TIMP1, NPDC1, GDF15, FBXO7, CDK4, KIFBP, STXBP2, BASP1, MAP4K4, ENO3, MACF1, COG7, VDAC1, SAE1, MCM3, DDX42
